CPC020 HT29 6H-BRD-K81514393-10.0
Homo sapiens, Enrichr library LINCS L1000 Chem Pert

Set type: genes differentially expressed after treatment with a drug or compound
Resource: https://clue.io/

Up-regulated or higher (62):
- SQLE (squalene epoxidase)
- EP400 (E1A binding protein p400)
- OTOF (otoferlin)
- NOTCH1 (notch receptor 1)
- SLC3A2 (solute carrier family 3 member 2)
- ARHGAP28 (Rho GTPase activating protein 28)
- SNAPC3 (small nuclear RNA activating complex polypeptide 3)
- RFPL2 (ret finger protein like 2)
- ATP2A3 (ATPase sarcoplasmic/endoplasmic reticulum Ca2+ transporting 3)
- SLC30A10 (solute carrier family 30 member 10)
- CASQ2 (calsequestrin 2)
- ARHGAP33 (Rho GTPase activating protein 33)
- TAX1BP1 (Tax1 binding protein 1)
- POLR3F (RNA polymerase III subunit F)
- ADH5 (alcohol dehydrogenase 5 (class III), chi polypeptide)
- SLC29A1 (solute carrier family 29 member 1 (Augustine blood group))
- DLGAP1 (DLG associated protein 1)
- HBB (hemoglobin subunit beta)
- SLC38A6 (solute carrier family 38 member 6)
- RPL31 (ribosomal protein L31)
- DSG2 (desmoglein 2)
- PHGDH (phosphoglycerate dehydrogenase)
- SLC22A1 (solute carrier family 22 member 1)
- NAXD (NAD(P)HX dehydratase)
- ZNF821 (zinc finger protein 821)
- PLXDC1 (plexin domain containing 1)
- AKR1A1 (aldo-keto reductase family 1 member A1)
- PLSCR4 (phospholipid scramblase 4)
- PPP2R5D (protein phosphatase 2 regulatory subunit B'delta)
- PLXNA1 (plexin A1)
- BATF (basic leucine zipper ATF-like transcription factor)
- ZSCAN18 (zinc finger and SCAN domain containing 18)
- ERC2 (ELKS/RAB6-interacting/CAST family member 2)
- CA12 (carbonic anhydrase 12)
- EPB41L1 (erythrocyte membrane protein band 4.1 like 1)
- ASMT (acetylserotonin O-methyltransferase)
- ATXN7L1 (ataxin 7 like 1)
- CLPX (caseinolytic mitochondrial matrix peptidase chaperone subunit X)
- CBFA2T2 (CBFA2/RUNX1 partner transcriptional co-repressor 2)
- SLC17A2 (solute carrier family 17 member 2)
- PLP1 (proteolipid protein 1)
- BMP8A (bone morphogenetic protein 8a)
- DLGAP4 (DLG associated protein 4)
- HBS1L (HBS1 like translational GTPase)
- EIF5A (eukaryotic translation initiation factor 5A)
- ABL1 (ABL proto-oncogene 1, non-receptor tyrosine kinase)
- ZSCAN2 (zinc finger and SCAN domain containing 2)
- CRISP1 (cysteine rich secretory protein 1)
- DEFB1 (defensin beta 1)
- ATXN1 (ataxin 1)
- GNA11 (G protein subunit alpha 11)
- SPN (sialophorin)
- C5 (complement C5)
- RFX1 (regulatory factor X1)
- SRGN (serglycin)
- ZNF83 (zinc finger protein 83)
- SPPL2B (signal peptide peptidase like 2B)
- ASB4 (ankyrin repeat and SOCS box containing 4)
- PODXL (podocalyxin like)
- ANKRD36BP2 (ankyrin repeat domain 36B pseudogene 2)
- EPS8L2 (EPS8 signaling adaptor L2)
- SRC (SRC proto-oncogene, non-receptor tyrosine kinase)

Down-regulated or lower (11):
- BCKDHB (branched chain keto acid dehydrogenase E1 subunit beta)
- CHD8 (chromodomain helicase DNA binding protein 8)
- DYNLT3 (dynein light chain Tctex-type 3)
- EPS8 (EGFR pathway substrate 8, signaling adaptor)
- ERG (ETS transcription factor ERG)
- KRT10 (keratin 10)
- LSM14A (LSM14A mRNA processing body assembly factor)
- NPBWR2 (neuropeptides B and W receptor 2)
- PKLR (pyruvate kinase L/R)
- PMP22 (peripheral myelin protein 22)
- TES (testin LIM domain protein)
